Organism: Homo sapiens
Source: Enrichr library L1000 Kinase and GPCR Perturbations
Set type: genes differentially expressed after knockdown, knockout, mutation or overexpression of the named gene
Resource: https://clue.io/

Up-regulated or higher (300):
ACHE, ACSBG1, ACSL6, ADAM22, ADARB2, ADGRG3, AFF2, AGAP2, ALAS1, ALX3, APBB2, APOO, ARK2N, ARL4D, ARNT, ARSD, ARSF, ASCL3, ASH1L, ATP5F1A, ATP6AP2, ATR, B3GALT4, BAG5, BEST2,
BLZF1, BMPR2, C14ORF56, CA5B, CACNA1B, CADPS, CCNB1, CCNK, CCT6A, CDC14A, CDK13, CDK6, CDKAL1, CEP97, CHML, CLTCL1, CNOT8, COL6A1, COQ8A, CXCR5, CYB5B, CYP2U1, DHDDS, DHX58, DOCK5,
DUX4L8, EEF1A1, EEF1G, EFNB1, EHD1, EML2, ENTREP2, EPM2A, EPX, ERC1, ERH, EVI5, EXTL1, FAM106A, FBXO22, FBXW10B, FCGR1A, FETUB, FHIP2B, FLJ13224, FLJ20712, FOXD2, GABRR1, GCNT4, GDAP2,
GEMIN7, GGA1, GPLD1, GPR137, GPR21, H2AC4, H4C2, H4C8, HERC2P3, HES2, HHIPL2, HRH2, HSD17B11, IARS2, IBA57, IBSP, IFNA6, IFT54, IL15, IL2, INKA2, INSIG1, INTS3, IPO8, ISG20L2,
ITGAM, ITPKA, ITSN2, JPH2, JPT2, JUNB, KCNJ5, KCNK10, KIF14, KLF17P1, KRABD4, LAMTOR2, LARGE1, LARP4B, LATS1, LCN1, LINC01558, LLPH, LOC100130741, LOC100288594, LOC400084, LOC57399, LOC646934, LOC729164, LOXL3,
LTB4R2, MAP7D3, MAPK14, MAPK8IP2, MAST2, MAU2, MBD2, MDM2, MECP2, MED25, MED6, MIEF1, MLL4, MLLT10, MLLT3, MON1B, MRPL18, MTRF1, MYCT1, N4BP1, NDUFV2, NFATC3, NFYA, NOP16, NPR3,
NR4A1, NTRK3, NUS1P3, NYX, OR3A2, PAPOLA, PARP6, PCBD1, PCDHB17P, PCDHB6, PDCD2, PDE1C, PDS5B, PDX1, PFN1, PHF24, PKD2L2, PKNOX1, PLA2R1, PLAGL2, PLCB3, POGLUT2, POLG, POP7, PPARA,
PPIA, PPIAL4A, PPP2CB, PPP2R2B, PRDM13, PRKCG, PROP1, PRX, PSG1, PSMA3, PSME3IP1, PTPN21, PVT1, QTMAN, RAB3GAP2, RAB9BP1, RABGGTB, RBBP9, RBM25, RBP3, REM1, RHEB, RNF185, RPA4, RPH3A,
RPL21, RPL23A, RPL41, RPL6, RPS10, RPS12, RPS15, RPS19, RPS23, RPS24, RPS3A, RPS4X, RPS6KA6, RRP8, S100A1, SAA3P, SBNO1, SEMA3D, SIGLEC8, SIRT4, SLBP, SLC19A4P, SLC22A13, SLC22A7, SLC39A9,
SMIM8, SMR3A, SNAPC4, SNAPC5, SP3P, SQSTM1, SRD5A3, SSH3, ST7, STN1, STRN, STRN4, STXBP5L, TAF13, TAF7L, TBC1D22B, TCFL5, TCP1, TEX13A, TGFB1I1, TLE6, TMEM106B, TMEM120B, TMSB4Y, TNNC1,
TNXB, TONSL, TP53I11, TRAP1, TRBV10-2, TRIM10, TRIP11, TRMU, TSPAN2, TTLL5, TTYH1, TXNL1, TXNRD1, TYMP, UBC, UBTD1, UCHL5, UGDH, ULBP1, URB1, VAC14, VAV2, VCPIP1, VGLL1, VPS4B,
WDR59, WIF1, XIAP, YJU2, ZBTB1, ZBTB14, ZCCHC2, ZFP36, ZMYM5, ZNF10, ZNF208, ZNF217, ZNF282, ZNF460, ZNF480, ZNF484, ZNF550, ZNF556, ZNF614, ZNF668, ZNF711, ZNF79, ZSCAN5A, ZXDB, ZXDC

Down-regulated or lower (300):
NIN, ZCCHC4, LILRP2, ATXN7L1, NUP155, DRD2, ABI2, SGF29, CLOCK, ADRB3, LINC01565, RGR, SYNGR4, ANXA1, SCNN1D, FANCA, RFC2, RXYLT1, CPE, ASF1B, PIWIL2, DPYSL4, AURKA, PHC2, TOM1,
TSSK1B, NPAS3, UBOX5, TUBA3C, TNR, HRH3, ATP7A, GUCA1B, LBR, ARHGAP19, TNK1, FSHR, TNK2, OXR1, TFEC, AGFG2, FNBP1, ANO2, FAM66D, FOXN1, THAP3, OR10C1, HCRT, FGF2, PLA2G4A,
PDE11A, TCP10L3, MUSK, PDLIM7, IFNGR2, NINJ1, COQ7, MBD1, GMEB1, LOC145678, NRL, SLK, PUF60, RARG, B3GAT3, IDH3B, FLJ11710, NCOA1, CRYGA, PEX1, LRRC37BP1, ST8SIA2, CELA2A, FANCI, TEX41,
SUZ12, FLT3LG, DNAH3, STAMBPL1, GATA2, ACTR5, GGA2, SH2D3A, PPP1R2C, HYDIN, F2RL3, CORO7, NCAPG2, TTC4, IHH, RFPL3, RXFP3, CD44, LOC100129648, HS3ST1, DOK3, SPACA1, RGSL1, IRGC, CXCL3,
HEYL, MASP2, GUCY1B2, ZMAT5, TMEM176B, CTRB2, CCL11, HIPK3, KCNS1, SCRT1, LYZL6, VPS28, MRPS16, TNFSF12, AVPR1A, P2RY10, BFSP2, PXN, IZUMO4, TAS2R13, KLF8, MED16, CSN2, PTPRG, GPR31,
CCR2, ODF1, SPAG7, GABRQ, NTN1, TOLLIP, TOR1AIP1, RHO, MBL1P, WDR55, TSSC4, MAP2K4, C1orf159, NCAPH2, RER1, RNF41, PLOD1, ADAM19, PRMT1, GYS2, PCDHGA9, NLRP3, PKMYT1, TAOK2, POLR2L,
HAGH, ATP6V1C1, KDM6B, HTR7P1, P2RY4, TBXAS1, H4C7, ETV3, MYO9B, OPRD1, MPIG6B, PRKAG2, PACC1, LIMK1, NRSN2, GIPR, ATG101, TAAR3P, RCC1L, METAP1, PHF7, TFDP3, COL13A1, PIGQ, HNMT,
PTPRJ, SLCO5A1, DISC1, MAN1C1, LMAN2, ESR1, SPART, MC3R, CRYGB, DNAJC11, RABL3, CHRNB3, KRTAP5-9, LINC00474, TUSC2, ADAM20, BCOR, C3orf36, CDC20, OR2F1, RPS25, MTHFR, RPA1, ZNF76, MCM5,
SMARCA4, GABRR2, HAS2, SLC14A2, RPN1, MASP1, KIR3DL3, MRPS34, RAI1, DRD4, TRPM6, POM121L2, LGALS13, TNFRSF1A, SGPL1, POU3F4, HTR1A, RAB22A, GLOD4, CD6, HGH1, MAN1A2, PTPN1, SYNGR3, PRSS1,
ARR3, PLA2G3, FAABTP, HTR4, WNT6, HS3ST3B1, OGFOD2, NKX6-1, MAPK4, DVL2, RBM19, ADAM5, CLCC1, RAD51, CRYBA4, NAGLU, LPAL2, CYP3A43, GP2, ULK4, TRAIP, GGA3, PAFAH1B3, SYTL2, RTN2,
GHRH, CDC42EP2, WNT1, FAM163A, CCDC70, TM9SF3, SCTR, POU6F1, ABCB11, BORCS6, TTTY2, ADAM30, NFE2L1, TRPC7, IKZF4, LOC100131298, KRT37, ZNF609, UAP1L1, RNPS1, KIF22, ZBTB17, CROCC, FUBP3, GDF9,
NFRKB, LFNG, CD27, TEDC2, DBP, EMC1, NCLN, SIGLEC9, COLEC10, IL23A, TPSG1, RALGPS1, FOXE3, WDR1, KCNH4, PRKN, AURKC, CEACAM3, TAF6L, NCR1, B3GALT5, SACS, BTNL3, MIF, G6PC2

Gene list: FLT3 knockdown 96h A549
